# BRD-K53249762

Organism: Homo sapiens
Source: Harmonizome dataset LINCS L1000 CMAP Chemical Perturbation Consensus Signatures
Set type: small molecule perturbation
Association: gene-small molecule associations by differential expression of gene following small molecule perturbation
Measurement: gene expression by L1000 assay

Increased expression (1):
KLHDC2

Decreased expression (1):
- NFKBIB (NFKB inhibitor beta)
